Genes Down-Regulated In PC12 Htt-Q74 Vs PC12 Htt-Q23 Upon 72 H Of Induction PMID28499347
Homo sapiens, Enrichr library HDSigDB Human 2021

Study: PMID:28499347
Set type: gene signatures collected for Huntington's disease research
Resource: https://www.hdinhd.org/

Genes (362):
A4GALT, ABCA7, ABHD2, ABRACL, ACAT1, ACTN1, ACY1, ADM, ADORA2A, AGFG2, AKT3, AP3S1, APBB3, APOBEC2, APOC4, APOOL, ARHGEF28, ASB9, ASCL1, ASIC4, ATCAY, ATP11A, ATP1A1, ATP6V1B2, ATP8B3,
AURKB, BBLN, BCDIN3D, BDH1, BHLHE40, BMP2, BMP7, BOK, BTG2, C1QL1, C2CD4A, C2CD4B, CA12, CACNB1, CADM1, CALHM4, CBLN1, CCDC22, CCK, CCL7, CCND1, CD24, CD9, CDC45, CDC6,
CDCA3, CDCA7, CDK5RAP3, CDK6, CDKAL1, CDO1, CENATAC, CENPL, CEP41, CERS4, CFAP300, CFAP53, CHAF1A, CHAF1B, CHEK2, CHGB, CHRNA3, CHRNB4, CILP, CLIC1, CLMN, CLPB, CNTROB, COA3, CORO1A,
COX4I2, CSRP1, CSRP2, CTRC, CTRL, CXCL14, CXXC1, CYB561, CYP51A1, DBH, DDC, DDX39A, DEGS1, DESI1, DGKH, DKK3, DKK4, DLK1, DOC2B, DUSP1, DYSF, EGLN1, EGLN3, ELOF1, ELOVL3,
EMD, EML5, EPAS1, EPB41L4A, EPB41L5, EPHA8, ETV4, ETV5, FAHD1, FAM162A, FAM163A, FAM171A1, FAM222A, FAT2, FFAR3, FHL3, FIGNL1, FKBP2, FOS, FOXD1, G0S2, GALE, GALK1, GALNT14, GALNT6,
GCH1, GJA4, GJB5, GLOD5, GOLGA7B, GPR139, GPR22, GPR42, GRIN2C, GRK5, GSE1, H2BC11, HAND1, HAND2, HEMK1, HES1, HID1, HIPK4, HK2, HMG20B, HMOX1, HMX1, HNRNPDL, HOMER2, HSD17B7,
ID1, IGBP1, IGBP1C, IGSF9, IKBKB, IL20RA, IL4R, IL6, IRF2BPL, IRS2, ISYNA1, ITGA1, ITPK1, IWS1, KCNG2, KCNK3, KCNMA1, KCNN3, KIF26A, KIF26B, KNSTRN, KRT18, KRT8, LCN2, LGALS1,
LPCAT2, LPL, LY6D, LYL1, MAB21L1, MAGED2, MAGEH1, MAGIX, MAN1A2, MCM5, MED18, MEI1, MEST, MFSD12, MFSD2A, MIPEP, MIS18A, MMEL1, MMP2, MPP3, MTFP1, MYCN, MYO1A, NANS, NASP,
NEIL3, NGFR, NNAT, NR4A1, NRF1, NSG1, NSG2, NT5DC2, NUF2, NUP107, NUP42, NXPH4, OLFM1, OR2AK2, ORC6, OSBPL10, OSCAR, OTUB2, P2RY12, P4HA2, PARVA, PASK, PATZ1, PC, PCDHA5,
PDE3A, PDE4B, PDP1, PELO, PFKL, PFKP, PGF, PGM2, PHC1, PHOX2A, PI16, PIGW, PLCB4, PLCD3, PLEKHB1, PLK3, PLXDC1, PLXND1, PMEL, PNOC, POLB, POLD1, POLE, POR, PPFIA2,
PPFIBP2, PPP2R5C, PRKAG2, PRPH, PTBP3, PTPN18, QRSL1, R3HCC1, RAB33A, RAB3C, RAI1, RARA, RASSF7, RBP4, RCAN1, RCC2, REEP4, RET, RFC3, RGL2, RGS4, RHEB, RNF185, RNF217, RNF34,
ROM1, RRAS2, RRH, RSPH1, RTN4IP1, S100A6, SACK1D, SCG2, SCTR, SCUBE1, SCX, SDK2, SERGEF, SERPINE1, SGPP2, SGSM3, SH3GL3, SHISA2, SHISAL1, SKAP1, SLC16A3, SLC18A1, SLC25A1, SLC25A38, SLC26A4,
SLC31A1, SLC35D3, SLC4A8, SLCO4A1, SLIT3, SMO, SMTN, SNAP25, SPA17, SPDL1, SPEM1, SPP2, SPR, SQLE, SRD5A1, SREBF1, SSBP4, STAC, STARD4, STC2, SYP, TAC3, TAGLN3, TDRD5, TESC,
TGM3, TH, THY1, TJP3, TLE3, TLX2, TM4SF1, TM4SF4, TMEM121, TMEM132E, TMEM147, TMEM158, TMEM255B, TPBGL, TPM3, TRIM36, TRIM47, TRPV2, TSPAN1, TTC12, TTC9B, UBE2L6, UCK2, UMPS, UPP1,
USP39, UTP15, VAMP1, VASN, VEGFA, VPS33A, WDR55, ZC2HC1A, ZFPM1, ZMYND8, ZNF324, ZNF324B
